Cell-essential genes in ESO-26
Homo sapiens, BioGRID ORCS

Genes with a Scaled Bayesian Factor (BF) greater than 0 were identified as fitness genes (hits) for this cell line in this CRISPR screen. The modified BAGEL analysis computed gene-level BFs by the sgRNAs by averaging them instead of summing them. A 5% FDR threshold was used.

Cells: ESO-26 (Esophageal Cancer Cell Line)
Setup: Timecourse, 14 Days
Phenotype: cell proliferation
Library: Human CRISPR Library v.1.1 (CRISPRn, knockout, Cas9)
Format: Pool, negative selection
Genes scored: 17995
Analysis: BAGEL
Hit criterion: Score.1 (Bayes Factor) > 0.0
Study: Behan FM (2019), PMID 30971826

Hits (1819):
PPAN-P2RY11, PLGLB2, MED26, ALYREF, DCTN6, RBBP8, CCNA2, SNW1, NXT1, RTF2, ACTR6, CFAP298, BCL2L1, SF3B2, HNRNPL, ERCC2, DNM2, UTP6, GEMIN4, NCAPD2, VMP1, PRPF4, GPN2, TUBGCP6, EIF3J,
RPL38, H3C14, NSA2, NAA50, PMF1, UTP4, IPO11, TICRR, TAF6, KEAP1, KRR1, DIMT1, TSC2, DYNLRB1, INTS6, KIN, RPL36A, CARS1, KARS1, NKAP, SNAPC3, TTC27, SRP68, AQR, MIS12,
ALG1L1P, GPN1, RRS1, MVD, POP5, NOP53, TBL3, RPLP1, COPE, PPP2CA, DCTN2, PSMA4, SACM1L, POLR2D, PRIM1, CDC23, GGTLC2, MED21, YKT6, NOL6, YBX1, LASP1, PDCD7, ANAPC5, AARS1,
URB1, MDN1, PLRG1, ISY1, NUS1, TRNT1, RGPD2, NPLOC4, AHCYL1, AP2S1, NSF, LSM2, MCL1, RMP64, GBF1, ZCCHC9, SNRNP27, GTF2A2, POLR2E, MAK16, RPF2, ANAPC4, SRSF7, KCMF1, SEM1,
PNO1, USP5, EXOSC9, RBBP5, RBM17, PPIE, NCAPG2, POLR3E, UTP15, THOC5, ACTR10, SEC61G, DARS1, HAUS6, IPPK, NAMPT, SNAP23, RACGAP1, FBXO47, DCTN3, PCBP1, NUP155, ADSL, COPS6, RPS5,
RAE1, POLR2G, BUB3, SEH1L, MAGOH, TPR, GINS3, UPF2, GTF2F1, TSR1, CACTIN, UBA2, DDX47, H2BC3, FIP1L1, ATR, RPLP0, NCAPG, ATP6V1H, PCID2, SDHC, NARS1, ANAPC10, MYH14, IPO13,
TPX2, BIRC5, KIF18A, GPKOW, NOP16, MCM5, PPP4C, DMAP1, SMC4, MCM6, GOSR2, PFAS, PABPN1, ESS2, TIMELESS, RPL6, TRAPPC1, WDR70, RCL1, RPL8, WDR36, USP39, PUF60, PPP1R10, SMG7,
MCM7, TXNL4B, CCNH, CENPA, RPL21, MED27, RPS27A, EXOSC6, ACTL6A, VPS4B, SPDL1, OGT, ADAR, EGFR, SLC7A1, TSR2, MAT2A, ATP6V0D1, POLD2, MED7, TSG101, SAP30BP, HAUS4, RPL7L1, H3C13,
TOMM22, MED22, NEDD1, EIF2B5, NCAPH2, PAFAH1B1, CCDC174, PSMA7, RPS24, SLC7A6OS, ATP6V1B2, CCDC12, NAT10, MCM3AP, PSMC4, LTO1, HARS1, BRD4, NIFK, ISCU, YJU2B, SCAP, DBR1, SKP1, IGBP1,
HCFC1, SART3, THOC7, WDR75, TFIP11, RPL27A, LSM5, SF3B4, NOP58, SUPT5H, KPNB1, MED4, UPF1, SF3A3, KAT8, COPS5, HMGCR, EIF3I, CPSF2, DHX15, ELAC2, TRA2B, FARSB, DDX54, EAPP,
CHMP4B, RPA2, TUBG1, PMPCB, COPG1, NOP56, TRAPPC3, NUP133, INTS7, TUBGCP4, PCBP2, SMARCB1, PRC1, PHB1, HAUS1, GTF2A1, BYSL, RSL1D1, ANLN, CEP192, RNMT, SLU7, RBBP6, SUMO2, AAMP,
NGDN, POLR1E, LRR1, CDK9, UBE2N, TUBB, PSMD6, DDX39B, MED17, HEATR1, ELL, SRCAP, STX18, CHMP6, NUF2, MED14, YRDC, YARS1, XRCC6, XAB2, WEE1, WDR33, VPS28, VCP, VARS1,
UXT, UFD1, UBL5, UBE2M, UBE2I, UBA52, U2AF1, POLR1F, TUBA1B, THOC2, TANGO6, SUPT16H, SS18L2, SRSF2, SRP54, SRP19, SPC25, SPC24, SNRPG, SNRPF, SNRPE, SNRPD3, SNRPD1, SNRPA1, SNRNP200,
SMU1, SF3B5, SF3B3, SF3B6, SF1, SEC13, SARS1, RUVBL2, RRN3, RRM1, RPSA, RPS8, RPS7, RPS3, RPS29, RPS28, RPS23, RPS21, RPS20, RPS19, RPS18, RPS16, RPS15A, RPS15, RPS14,
RPS12, RPS11, RPL7A, RPL7, RPL5, RPL37A, RPL36, RPL34, RPL32, RPL31, RPL30, RPL3, RPL26, RPL23, RPL19, RPL18A, RPL17, RPL15, RPL13A, RPL13, RPL12, RPL11, RPA3, RPA1, RGPD6,
RBX1, RBMX, RBM14, RAPGEFL1, RANGAP1, RAN, QARS1, PSMD2, PSMD11, PSMC3, PSMB6, PSMB4, PSMB1, PSMA6, PSMA3, PSMA2, PRPF8, PRPF38A, PRPF31, PRPF19, PRELID1, PPWD1, PPIL2, PPAN, POLR3B,
POLR3A, POLR2K, POLR2F, POLR2C, POLR2B, POLR2A, POLD1, PLK4, PLK1, PKMYT1, PHB2, PCNA, ORC6, NUTF2, NUP93, NUP88, NUP85, NPIPA5, SNU13, NEDD8, NCBP2, NCBP1, CIAO3, NAPA, MFAP1,
MED6, MED31, MED11, MAD2L1, LSM7, LSM3, LONP1, LCE1E, KIF23, KIF11, JUP, ISY1-RAB43, INTS9, ILF3, HSPA9, HSPA8, HMGCS1, H2BC15, H2BC7, HINFP, GTPBP4, GTF2E2, GTF2E1, GSPT1, RACK1,
GINS4, GINS2, GINS1, FAU, FAM86B1, ESPL1, ERH, ERCC3, ERBB2, EIF5A, EIF4A3, EIF4A1, EIF3F, EIF3D, EIF3B, EIF3A, EEF2, DTL, DHFR, DHDDS, DDB1, CTDP1, CTCF, CSE1L, CRNKL1,
INTS11, CPSF3, COPZ1, COPB2, CNOT3, CKAP5, CHMP2A, CFLAR, CENPM, CENPK, CDT1, CDK7, CDK1, CDC7, CDC37, CDC27, CCT8, CCT6A, CCT3, CCNK, YJU2, BUD31, BRF2, BCL2L2-PABPN1, BANF1,
AURKB, ATP6V1A, ATP6V0C, ATP2A2, ARL2, AP2M1, ANAPC1, ABCE1, RAB7A, PPP1R8, ECD, CLP1, SYMPK, SRSF1, MARS1, PFDN6, UBTF, HNRNPK, DDX56, CHAF1B, FADD, PSMD7, SSU72, IARS1, COPB1,
FBXW11, POLR2H, PHAX, NIP7, CDC16, TRAPPC8, SNRNP25, MED20, TAF1, THOC3, SNUPN, SRBD1, SAE1, GABPA, TTK, RPLP2, GRB2, HAUS3, RPL10A, PSMC5, MEPCE, RPL27, VPS25, EEF1A1, U2AF2,
CDC5L, CDC123, EIF4G1, LUC7L3, DYNC1H1, HTATSF1, ZNHIT2, TUBGCP2, TOPBP1, EIF2B2, SRSF3, AATF, NUP43, NUP107, DYNC1I2, FBXO7, NPAT, VPS18, RRP12, SCD, PIK3CA, YY1, RPL23A, GTF3C1, SBDS,
SNRNP70, PSMD12, NFYB, WTAP, DTYMK, HAUS5, CDC20, RRP1, SMG5, TAF1C, PSMC2, CDC45, COPS2, NUP62, RFC5, AFG3L2, PTTG1, CWC22, EIF2S3, TUT1, PRELID3B, LSM4, SEC61A1, PES1, EIF3G,
PCYT1A, MCRS1, RBBP4, TOP2A, TIMM23, TONSL, POLR3F, RPS19BP1, NOC2L, MTREX, UTP18, GRPEL1, EPRS1, CLTC, EXOSC2, BRIX1, FCF1, CHEK1, ATP6V1E1, TAF1B, EIF2B4, ANAPC2, POLE, NUP160, NRDE2,
TCP1, UTP25, TOMM40, CHAF1A, RPL18, SMG6, CHMP5, POLR2I, ANKLE2, PMPCA, NLE1, CLSPN, GNL3, POLR2L, TAF1A, PSMC6, PTPN23, TBCD, CIAPIN1, KANSL3, ABT1, ZBTB35, EIF3M, EFTUD2, RNF20,
RPL10, KANSL2, IMP4, CHD4, MZT1, PSMB3, GMPS, CENPT, SMC1A, GTF2B, COPA, PSMB2, RBM8A, CDC26, RFC4, PSMA1, WDR18, RIOK2, NRBP1, RSL24D1, PNN, LAS1L, DDX41, FBXO5, RNF113A,
RAD21, SYF2, NOP2, GMPPB, RRP9, PCF11, POLR1B, EXOSC7, WDR43, SMNDC1, COPS4, DHX37, ATP6V1G1, ARIH1, SNRPD2, RPS13, EIF6, EIF3CL, WDR82, GTF3C2, CENPW, LARS1, SNAPC4, DHX8, PFDN2,
XRCC5, RPAP1, MCM2, ENY2, MASTL, DDX49, PIK3C3, ZNF830, TARS1, SUPT6H, PSMA5, NAA38, INTS4, WDR3, EXOSC3, EIF2B3, RNGTT, ISG20L2, RPAP3, BCAS2, SDAD1, PREB, FBL, NVL, NRF1,
CPSF1, DDX20, PDRG1, POLR1C, PWP2, MTBP, MED30, GPATCH1, SFPQ, ALDOA, ZNF407, LCE1F, PSMD3, PTPN11, H2BC13, UTP14A, TBP, SNAPC5, RPS6, CSNK1A1, RPL35, SCYL1, TRAPPC11, CCNL1, POLR3K,
SMC3, ABCB7, MIS18BP1, PRPF18, DONSON, MBTPS1, CENPC, RFC3, RBM42, NUP214, CENPH, CRCP, SNRPB, CASC3, PPP1R7, NAE1, USPL1, SRFBP1, BRF1, DUT, UBA3, KIF20A, CNOT9, NUDT21, SUGP1,
UTP20, NSMCE1, POLA2, PSMB7, BMS1, HAUS7, RBM39, DHX38, NDC1, TNPO3, INO80, RFC2, DNAAF10, ATXN10, SPCS3, VPS72, RMP24, MYBL2, KNL1, HJURP, LTV1, POLR3C, SLC4A7, VCX2, GARS1,
TRMT112, EIF4G2, GRWD1, CNOT1, SNAPC1, CHERP, EIF4E, SKA1, KRTAP5-10, VIRMA, BOP1, VPS35, AKIRIN2, TUBGCP3, OIP5, RPP38, ZNF207, CSTF3, SCFD1, ZNF574, UBA1, SNRNP35, NOPCHAP1, TRAPPC2, SDE2,
DDX27, H2AC14, URI1, RBM10, PCM1, PSMD4, PMF1-BGLAP, RPL4, INTS2, MED9, TERF1, CCDC59, COPS8, ATP6V1D, PAM16, EIF2S1, DHX16, YTHDC1, RB1CC1, FAM32A, NSL1, MCM4, TGS1, CCT7, TFRC,
RARS1, NOL8, SNAPC2, SPOUT1, CLNS1A, ATG9A, RPL14, SF3A2, CENPN, WARS1, UBAP1, TXNL4A, RUVBL1, RPS9, RABGGTB, PSMD13, IMP3, FARSA, DSN1, DDX10, ATP1A1, UBE2C, COPS3, GPS1, THOC1,
ORC1, PSMD14, CINP, SRP14, NOL10, CTR9, TAF7, ALG11, CDK11A, EIF2S2, AK6, ETF1, RRP7A, BUD23, AURKA, PHF5A, RRM2, CDK12, SLC39A7, MAX, SRP9, NOL12, DDX24, NFYC, TTC1,
DDX18, PNPT1, TUBGCP5, DDX51, SF3A1, ATP6V1F, EIF5, RBM25, RPL37, SMC6, POP4, FDX2, WDR12, DNMT1, SAP18, RRP15, PGGT1B, TXN, DGCR8, RHEB, ATP5F1A, SSRP1, ARCN1, RPF1, SMG1,
SENP6, TRIM49D1, CUL3, GNL3L, RABGGTA, MED28, SBNO1, USP37, SETD1A, FNTA, BCLAF1, GNL2, TRRAP, RPS10, PIK3R4, RBM19, POLD3, CCT2, KIF14, H2BC4, POLE2, H2BC9, POLA1, HNRNPM, FTSJ3,
H2AZ1, LCE2A, YAE1, MPHOSPH10, PPP1R11, TCOF1, POLR1G, ICE1, NFS1, HMGA1, EIF3C, GGTLC1, DDX46, RPS4X, PPIA, POTEM, HSPE1, TRPM7, CD46, ESF1, TRAPPC5, POLR1A, IK, ZNF236, NOL9,
SLC25A3, GTF2F2, TBC1D3F, CIT, NUP205, CDC73, NOB1, DHX9, CPSF6, NMD3, HAUS2, INTS3, EIF3H, SIN3A, SRRT, RAD17, NUP98, SRPRA, FRA10AC1, MMS22L, ELOB, NCAPD3, MYC, H2AC17, CENPI,
INCENP, CXXC1, FSAF1, RNF4, RTEL1, NOP14, ATRIP, CWF19L2, RNPC3, EIF1, ZNHIT1, CENPL, EAF1, PWP1, PSMD1, LCE2C, RINT1, SMC2, NUDT4, H3-4, RPL35A, EXOSC5, ACACA, KRTAP5-6, USP8,
RPS2, H2AC16, ELOC, LSM11, DCTN5, AHCTF1, CDC40, HNRNPC, PRPF40A, CHCHD4, POM121C, ACIN1, TUBA1C, H2AC15, XRN1, PPIL4, ARGLU1, USP7, CNOT2, EFL1, PFDN5, LENG8, BANP, U2SURP, UTP11,
VDAC1, MIS18A, TIMM44, INTS8, CCT5, LSM6, DHFR2, RNF103-CHMP3, OSBP, ERVW-1, KANSL1, GTF2H1, ACTR2, MRPL34, NASP, DKC1, NOC4L, HGS, NDC80, CHMP3, LETM1, POLR3D, SAMM50, IDI1, CIAO2B,
DDX3X, ATP23, GTF2H4, DNAJC17, GEMIN5, EIF5B, PSMC1, ZNG1C, ZNG1A, MED10, DDX23, LIN9, RPP14, NSMCE3, SMC5, BTF3, USE1, THAP5, TMA16, ZNF335, IFITM3, POLR1H, CEBPZ, ZPR1, TSLIG1,
PELP1, LCE1A, INTS1, GPN3, GTF3C3, UQCRFS1, MED18, PDCD11, PRMT5, NUBP1, UBE2L3, PGAM4, TIPIN, ZMAT5, SMARCE1, SDHB, RNASEK, RPAP2, PRPF3, ZC3H18, SSX4, XPO1, PRPF6, ATP6V0B, WDR5,
UBB, BUB1, RCC1, MPHOSPH6, METTL16, NAPG, PPP1R15B, TRIM28, IMPDH2, CRCT1, BUB1B, SEC16A, GON4L, ACLY, POP1, PISD, ILF2, RPL22, 729574, IST1, NAA25, RIOK1, CCDC86, CAPZB, INTS5,
MCM3, UQCR10, CHKA, GEMIN8, FBXW7, CCND2, CDC6, RPAIN, TAF1D, MTOR, ABCF1, DNAJA3, DCAF15, NFYA, MRPS21, METTL14, NAA10, NOL7, LIN52, PRAMEF6, NDUFC2-KCTD14, PRAC1, LENG1, EBNA1BP2, STRAP,
FAM168A, KRTAP5-11, STX5, TAF10, ZBTB17, PFN1, PSMD8, NUMA1, MYBBP1A, NSMCE4A, KRTAP9-4, SLC9B1, COX19, CUL1, SLC20A1, ANAPC11, KRT8, EEF1B2, AFG2B, SLBP, AHCY, ARF4, MT1E, GOLGA6A, KAT5,
TBCA, CTNNBL1, H2AC6, NUDC, TFB2M, NACA, DHX35, HAUS8, WBP11, RRP36, NOC3L, EXOSC4, VPS29, H3C11, SMARCA5, DROSHA, EIF5AL1, DNTTIP2, COX17, CCDC144A, USP36, TEX10, URB2, GLUL, SDHD,
EIF3E, HSPA5, ARF1, RAD51, NAA15, METTL3, DDX11, EWSR1, TOP1, SSB, SKA2, DDOST, DCTN1, ATP2B1, H2BC11, YWHAE, TAF2, NELFCD, YARS2, NOTCH2NLA, CDCA8, SPINT2, IPO7, RTTN, SFTA2,
TACC3, CELSR2, NOP9, SUPT4H1, CDX2, UBE2D3, BUD13, BET1, SFSWAP, SVBP, BNIP1, NBAS, SASS6, NOM1, RSPH9, KRTAP21-1, STIL, SPRR1B, COX7B, COX6A1, MAGEA2, CTAGE9, STX4, TTC19, THOC6,
FAF2, SKIC8, TRAF2, MED19, RPP30, PPP1R2, MT1B, RILP, PDCD2, SNRPC, MCM10, NFRKB, NHP2, SRSF11, ATP5MG, CFDP1, MED1, RPN2, CDK2, ASH2L, RBMX2, OXA1L, HNRNPU, EXOSC8, KCNC1,
TBCC, RANBP2, WAC, EGR2, OTUD5, UBE2NL, RTF1, NEK2, SOD1, PABPC1, GLE1, KRTAP4-2, ADSS2, MOB4, RAB10, DDX5, SNIP1, NDUFB3, AMD1, DDX42, DENR, BACC1, LCE2D, AGAP6, YPEL5,
NELFB, LCE2B, DBF4, SCARF1, MED29, RBSN, H2BC12, ASCC3, FDPS, MED15, GEMIN7, EOLA1, SERBP1, TLK2, UBC, DAD1, FASN, FCGR1BP, PRPF38B, MED25, PLA2G10, TMEM183A, NAA20, PFDN1, MYL6,
RIF1, SRPRB, ZC3H8, CNN2, RABL2A, WDR77, RRAGA, EIF1AX, EIF4E2, CEP350, GAPDH, RPL26L1, EEF1G, SMS, H2BC6, COP1, KRTAP4-11, KRTAP4-9, KMT2B, MCTS1, SKA3, POLR1D, CD3D, UBR4, SCGB1C1,
DET1, SNF8, ZNF705D, PPIAL4G, NOP10, DRD5, IFNL2, EIF2AK4, ERBB3, GGPS1, AQP7, UQCRQ, PRP4K, VCY, HMGB3, NUP153, EXOSC1, LIMS3, PPP1CA, THAP11, INO80B, NCAPH, TMEM258, ZNHIT6, PRDM10,
OPA1, BDP1, DPF2, PPAT, CHIC2, USP18, SUPV3L1, ORC4, ECT2, ORC5, BOLA3, USP17L5, ETFRF1, TOMM70, TPT1, NOL11, WBP1, MRPS14, GAK, LGALS9C, GOT2, MARCHF5, TRIM72, VPS13D, KDM8,
PDPK1, VCF2, PNISR, AVPR1A, POTEE, NUPR2, CFAP20, PYURF, H3C15, KRTAP5-1, PRAMEF22, TCERG1, ZNF85, SLF2, EDC4, XRN2, ATP5PO, AFG2A, CMTR1, ZMAT2, H2BC8, RNPS1, ISCA1, MRPS34, RPS4Y1,
TCEAL3, FECH, DNAJA1, CENATAC, NOLC1, PAXBP1, WDR7, ICE2, NUP54, APC, DAP3, TUBG2, ZNF492, SPRTN, DCLRE1B, ENHO, CBLL1, CHORDC1, TRAPPC13, KDM1A, NDUFB7, SLC25A38, LSG1, CH25H, USP10,
PYROXD1, ARHGAP11A, CDC42, ZFC3H1, NELFA, STXBP3, PTTG2, SRRM1, EIF4B, BAP1, SBK1, NUP35, LY9, FIMP1, SNRPA, MBTD1, RNF168, CCT4, OSGEP, NDUFB9, METAP1, NSMCE2, AK4, PCNP, ZSWIM4,
REPS1, SCAF1, COX6B1, H2AC12, MCMBP, ITM2B, ZC3H3, OTOP1, GPR61, MED8, SLC39A10, SYT15, PGAM1, RHOQ, CCP110, PCNT, RBMXL1, CAND1, MAGED4, CDK16, EFR3A, UBR5, SSX3, RFC1, CYCS,
EEF2KMT, CPSF4, FAM86C1P, PPP2R3B, CNOT7, FAM167B, H2AX, DDX21, TRIM61, COXFA4, PRKRA, TBC1D10B, FIS1, POP7, VPS50, ZC3H13, ITGAV, DNAJC8, NHLRC4, GAREM1, NIPAL2, MRPL50, SMARCA4, ALG2, TMED10,
H4C6, KLF5, DNAJA4, CSF3, UBE2V1, TTF1, EBLN1, TUBB4B, GUK1, TOP3A, ADCK2, HOXA9, RBM33, ABCA4, ABRAXAS1, CHMP1A, PRR13, KLF16, RIC1, CSDE1, UGT2B15, GRK2, KDM2A, LCE3D, GNG2,
ARID2, H2AJ, IGLON5, ATP5MGL, PRR3, DGCR6, PRMT1, CXCL2, AKR1B15, NUFIP1, PPRC1, SNRNP40, TSC1, MYO1G, RBM28, HUWE1, MRPL47, NDUFA11, NXF2, RBM22, SNRPB2, WAPL, USP9X, SHQ1, OTUD1,
ZNF529, ATP5F1D, MGAT1, DSCR4, PGRMC1, EXTL3, GFPT1, CCDC144NL, MYL12A, EPOP, MRPS28, C16orf90, SPMAP1, BRD7, AK2, MBTPS2, NDUFAB1, LYRM4, HEATR5B, DUXA, ARL11, MSTO1, VTI1B, TIMM50, SSX5,
MRPS12, ZNF212, CTBP2, SGO1, COX20, PEAR1, CDCA5, H3C1, PTMS, MRPS22, INTS15, NUTM2F, DNM1L, DEFB103B, POMP, ZNF705G, LMO7DN, H2AC7, ADRM1, NOSIP, UBAP2L, DMRTC1, MRPL58, RPTOR, C9orf78,
HAPLN2, NPM1, RAMAC, MCIDAS, UBA6, SUGT1, RNF40, ABHD15, WDHD1, MRPL36, EFHD2, TMA7, LANCL3, PIGY, CADM4, EXOC7, CDK6, UBQLN4, C22orf46P, GRHL2, KLRC2, E4F1, IMMT, PIK3CG, FKBP1A,
MPHOSPH8, ANKRD65, NACA2, ZFAND5, PLG, MTHFD1, MTFMT, UAP1, NFE2L3, RPL24, ATP10A, TSHB, CDCA3, AP1G1, LSM10, EIF3L, TFAM, CD8B, CEACAM6, NELFE, ACTG1, RASA4, NMT1, NDUFS8, GIGYF2,
CNTN6, BORA, RSRC2, ARPC3, YAP1, MAU2, SSBP1, SPDYE1, RMI2, NRDC, NUCLEOLIN, BGLAP, GPHRA, SIGLEC8, EIF1AY, PPP2R1A, LARP1, EXOC1, PIP5K1A, VARS2, ZFR, CNTN1, CEP85, ZNF532, STARD7,
SPRR2G, ATP5PF, SINHCAF, NDUFS7, SLC33A1, DYNLL2, NAA30, WDR83, NUDCD3, HDAC3, H4C11, RAC1, MRPS35, GAR1, KRAS, ZFP69, HIGD1A, DBX2, SLC5A3, SPAG5, PDSS1, CKS2, UQCRH, CMC1, HEPN1,
ZNF286B, ZNF593, ISCA2, TIGD4, ORC3, LCE5A, HNRNPCL1, UQCRB, CHRNE, KCNJ9, TRIM49, MTRF1L, ZNF148, ATP7A, MAFF, IQCB1, VPS16, HHIPL1, CRYGD, FOXL1, NRBF2, NPBWR2, HMGN4, SOS1, PI4KA,
ZSCAN18, MRPL55, HNRNPA1L2, ZNF486, LGALS9, DHX30, NDUFS2, ARMC9, MBD3L3, LY75-CD302, CDY2B, MAGEA12, TBC1D10C, ATP5F1B, CLEC18B, DEFB115, NIPA2, PZP, LCE6A, CHMP2B, SARS2, TUBB2B, KRTAP4-6, MRPL17, COQ2,
CROCC, ADAT3, KISS1, TOM1L2, WDR24, NDUFB10, TP53RK, EIF3K, ANKMY2, SART1, RFK, P2RY8, MAPRE1, HMGB1, CHCHD1, ICAM5, SGIP1, ESYT2, ABHD17A
